Set: Quetiapine-500 mg/kg in CMC-Rat-Liver-5d
Species: Rattus norvegicus
Database: Enrichr library DrugMatrix
Set type: genes differentially expressed in rat or human cells and tissues after a compound
Resource: https://ntp.niehs.nih.gov/drugmatrix/

Up-regulated or higher (297):
Aadac, Abcb11, Abcb6, Abcc3, Acaa1b, Acaa2, Acadl, Acadvl, Acox1, Acsl1, Acsl3, Acsl4, Acsm2, Acss2, Adh1c, Adi1, Adtrp, Auh, Akr1d1, Akr7a3, Ammecr1l, Aox1, Apcs, Atf3, Atp5pb,
Atp6ap2, Atp6v1c1, Baat, Bcap31, Bckdhb, Bet1, Bkgd, Bmal1, Bola3, Bri3, Bsg, C18h18orf32, C2, C4bpa, Calm2, Carhsp1, Cbr4, Cd14, Cd302, Cd36, Cd63, Cd99l2, Cdc50a, Cdh1, Ces1e,
Ciao2a, Cidea, Cisd1, Cmbl, Cmpk1, Cnn3, Comt, Cops4, Coq9, Cox14, Cox7a2l, Cpeb4, Crb3, Creg1, Crot, Cth, Cxcl1, Cxcl9, Cyb5a, Cyp2c22, Cyp2c6, Cyp3a18, Cyp3a23-3a1, Cyp3a9, Cyp51,
Ddc, Decr1, Dhrs1, Dhtkd1, Uox, Dnpep, Dpyd, Dram2, Dsp, Ebp, Ebpl, Echdc2, Echs1, Ehhadh, Enc1, Ephx1, Ephx2, Erlin1, Fgf9, Fkbp11, Fkbp1a, Fmc1, Fmo5, Ftcd, Gadd45a,
Gamt, Gclc, Gclm, Gda, Gdi2, Gemin6, Glyatl2, Gnpnat1, Golga7, Grpel1, Gsr, Gsta2, Gstm1, Gsta3, Gstt1, Gstt3, Hadh, Hadhb, Hikeshi, Hint3, Hnrnpk, Hprt1, Hrg, Hspb8, Hspe1, Hypk,
Il1rap, Inmt, Iqsec2, Itpa, Kcna2, Kgd4, Pnp, Lage3, Lamp1, Lamtor1, LOC120101643, LOC302085, Lrp11, Ltap1, Lurap1l, Lyplal1, Mal2, Manba, Maob, Mat1a, Mat2b, Mbl1, Mcee, Me1, Mgst1,
Mpc1, Mrpl15, Mrpl16, Mrpl28, Mrpl32, Mrps33, Mrps7, Msmo1, Mtch2, Mtus1, Nae1, Naxd, Ndufb11, Nfe2l2, Nipsnap1, Nit1, Nit2, Nme1, Npc2, Nr1h4, Nsdhl, Nudt7, Oas1k, Ola1, Orm1,
Ostf1, Otc, P4hb, Pbld1, Pdcd6ip, Pdia3, Pecr, Pfdn1, Pfdn5, Pgrmc1, Pnpt1, Pold4, Pop5, Ppa1, Ppm1a, Ppp4r3a, Prdx1, Prdx4, Prelid1, Prodh2, Psma1, Psma2, Psma5, Psma6, Psmb3,
Psmb7, Psmd5, Psme1, Psme2, Rab11a, Rab17, Rab38, Rbp1, Rdh11, Reep6, Rexo2, RGD1564906, RGD1565157, Rheb, Rnf128, Rnf139, Rnls, Rpl10, Rpl39, Rpl6, Rps20, Rps6, Rpsa, S100a16, Sar1b,
Sc5d, Sccpdh, Scp2, Sdhd, Sec11a, Sec22b, Sec23b, Selenbp1, Selenof, Selenop, Serp1, Serpina10, Sft2d1, Slc10a1, Slc22a1, Slc22a18, Slc27a2, Slc2a2, Slc40a1, Sod1, Sod2, Srsf11, St3gal6, Stmp1, Stt3b,
Sub1, Tbca, Tbce, Tcea3, Tgm2, Thnsl2, Timcc, Timm10, Timm23, Tm4sf4, Tm9sf2, Tmed2, Tmed7, Tmem134, Tmem14c, Tmem205, Tmem223, Tmem97, Tmt1a, Tpsb2, Trap1, Trappc13, Trappc6a, Tsku, Tspan12,
Tst, Txn1, Txndc12, Ube2b, Ube2l6, Ubl3, Ugdh, UGT1A6, Ugt2b15, Upb1, Uqcc2, Uqcrc2, Urah, Uso1, Usp18, Usp3, Vps29, Yipf1, Yipf5, Zfp36l1, Zfyve21

Down-regulated or lower (303):
Aadat, Aasdhppt, Abcc6, Abhd2, Abhd8, Abi1, Acat1, Acly, Acta2, Adora3, Agt, Ahcy, Ak2, Akap17a, Alas2, Alb, Aldh3a2, Amacr, Amfr, Ang, Apoa1, Apoa5, Apoc1, Apoe, Arap1,
As3mt, Asgr1, Asic3, Aspg, Atp2b1, Atp5f1a, Atp5f1d, Atp5mc1, Atp5mc2, Atp5mc3, Atp5mf, Atp5po, Avpr1a, Azgp1, Bach1, Bmp1, C13h1orf115, C1qa, C1qb, C1qc, C1s, C3, C4bpb, C9, Ca3,
Cavin3, Cbs, Ccl6, Cd74, Cdip1, Cdv3l1, Cela1, Cept1, Cfl1, Chst10, Cideb, Cisd3, Clta, Col18a1, Col4a1, Coq3, Cox5a, Cox7b, Cp, Cpb2, Cpt1a, Creld2, Crym, Csrp1, Cxcl12,
Cxxc5, Cyp2c11, Cyp2e1, Cyp4f6, Dcxr, Depp1, Dgat2, Dio1, Dpys, Eef1b2, Egfr, Eif5, Erp29, Etfb, Etnk1, F10, Fabp1, Fabp7, Fads1, Fads2, Fam162a, Fasn, Fbp1, Fcna, Fetub,
Fgb, Fmo1, Fth1, Gabarap, Gars1, Gbe1, Gc, Gck, Gckr, Gjb1, Gk, Glod5, Glul, Gmppa, Gnmt, Grhpr, Gys2, H1f0, Hacl1, Hal, Hao2, Herpud1, Hmga2, Hmgb1, Hmgb2,
Hp, Hsd17b6, HSD3B, Hsd3b7, Hspa5, Hspa8, Ibsp, Id2, Ifrd1, Insig2, Ip6k1, Isca2, Itih3, Itih4, Jchain, Kctd6, Kdelr1, Kynu, Lcat, Ldha, Ldhal1, Lipc, Lman1, LOC685548, Lrpprc,
Ltbp4, Macroh2a1, Map2k5, Mfsd2a, Mgat4b, Mif, Mpnd, Mpst, Mrfap1, Mrpl27, Mrpl43, Mrps5, Msrb1, Mtarc1, Mtarc2, Napa, Ndufb10, Ndufb5, Ndufb7, Ndufb8, Ndufs7, Nlgn2, Nme2, Nnt, Nop53,
Notch2, Npm1, Nptxr, Nqo1, Nrep, Nt5e, Nudt4, Oaf, Os9, Pabir1, Pah, Papss2, Pck1, Pdia5, Pemt, Pgap6, Pgk1, Phlda3, Pigr, Pkdcc, Pklr, Plcg1, Plg, Plpp3, Pc,
Pon1, Popdc2, Ppdpf, Ppp1r3c, Proc, Prph, Psma4, Psmb4, Psmg1, Ptpn11, Pts, Pttg1ip, Puf60, Pxmp2, Raly, Rarres2, Rcl1, Rdh16, Rdh7, Retsat, Rfc1, RGD1561181, RGD1563521, Rida, Rnase4,
Rpl10a, Rpl29, Rpl32, Rpl35a, Rps11, Rps15, Rps17, Rps19, Rps3a, Rps8, Rrbp1, Sdc2, Sdhb, Sds, Secisbp2l, Sephs2, Septin9, Serpina3c, Serpina3m, Serpina3n, Serpind1, Serping1, Sert1, Sgta, Shmt2,
Slc22a7, Slc25a10, Slc25a25, Slc38a3, Slpi, Smad5, Smpd1, Snrpel1, Snw1, Son, Sparc, Spp2, Srrm2, Stac3, Stard10, Stat2, Stmn1, Sts, Sult1a1, SULT1C1, Sult1e1, Sult2a1, Swi5, Syvn1, Tacr1,
Tagln2, Tars1, Tcp1, Timm8a1, Tln2, Tlnrd1, Tmbim6, Tmem150a, Tmem176a, Tob2, Tram1, Trim28, Tsc22d1, Ttn, Tubb5, Uqcrh, Urod, Vdac2, Vps51, Vtn, Wbp1l, Wbp2, Ybx1, Ybx3, Zc3h15-ps3,
Zfand6, Zfp354a, Zfp638
